Organism: Homo sapiens
Source: Enrichr library LINCS L1000 Chem Pert
Set type: genes differentially expressed after treatment with a drug or compound
Resource: https://clue.io/

Up-regulated or higher (78):
- NPBWR2 (neuropeptides B and W receptor 2)
- NCK1 (NCK adaptor protein 1)
- RECK (reversion inducing cysteine rich protein with kazal motifs)
- XK (X-linked Kx blood group antigen, Kell and VPS13A binding protein)
- ZWINT (ZW10 interacting kinetochore protein)
- BFSP2 (beaded filament structural protein 2)
- MAPKAPK2 (MAPK activated protein kinase 2)
- EI24 (EI24 autophagy associated transmembrane protein)
- SCRN1 (secernin 1)
- IDH3A (isocitrate dehydrogenase (NAD(+)) 3 catalytic subunit alpha)
- KARS1 (lysyl-tRNA synthetase 1)
- HIGD2A (HIG1 hypoxia inducible domain family member 2A)
- DRD1 (dopamine receptor D1)
- NR2F6 (nuclear receptor subfamily 2 group F member 6)
- MIS18A (MIS18 kinetochore protein A)
- NUS1P3 (NUS1 pseudogene 3)
- HIGD1B (HIG1 hypoxia inducible domain family member 1B)
- BUB1 (BUB1 mitotic checkpoint serine/threonine kinase)
- MTERF3 (mitochondrial transcription termination factor 3)
- TAX1BP1 (Tax1 binding protein 1)
- DCAF11 (DDB1 and CUL4 associated factor 11)
- PKP3 (plakophilin 3)
- PRKD2 (protein kinase D2)
- ALDH4A1 (aldehyde dehydrogenase 4 family member A1)
- ANK2 (ankyrin 2)
- PNLIPRP2 (pancreatic lipase related protein 2 (gene/pseudogene))
- PAGR1 (PAXIP1 associated glutamate rich protein 1)
- HBS1L (HBS1 like translational GTPase)
- CCNA2 (cyclin A2)
- PMPCA (peptidase, mitochondrial processing subunit alpha)
- DHRS12 (dehydrogenase/reductase 12)
- CIZ1 (CDKN1A interacting zinc finger protein 1)
- PPP2R5D (protein phosphatase 2 regulatory subunit B'delta)
- CBLL1 (Cbl proto-oncogene like 1)
- ITGA4 (integrin subunit alpha 4)
- CLTA (clathrin light chain A)
- COPZ2 (coat protein complex I subunit zeta 2)
- KCNQ4 (potassium voltage-gated channel subfamily Q member 4)
- GZMK (granzyme K)
- TRIM13 (tripartite motif containing 13)
- ZXDC (ZXD family zinc finger C)
- BIN3-IT1 (BIN3 intronic transcript 1)
- APAF1 (apoptotic peptidase activating factor 1)
- DDB2 (damage specific DNA binding protein 2)
- TPI1 (triosephosphate isomerase 1)
- ARFGAP1 (ARF GTPase activating protein 1)
- ITGB3 (integrin subunit beta 3)
- P2RY2 (purinergic receptor P2Y2)
- TAF1A (TATA-box binding protein associated factor, RNA polymerase I subunit A)
- FAM234B (family with sequence similarity 234 member B)
- JAG1 (jagged canonical Notch ligand 1)
- QKI (QKI, KH domain containing RNA binding)
- PTPRA (protein tyrosine phosphatase receptor type A)
- RARB (retinoic acid receptor beta)
- CYP51A1 (cytochrome P450 family 51 subfamily A member 1)
- HAVCR1 (hepatitis A virus cellular receptor 1)
- PLEKHH3 (pleckstrin homology, MyTH4 and FERM domain containing H3)
- LOC644450
- CDKL3 (cyclin dependent kinase like 3)
- BMAL1 (basic helix-loop-helix ARNT like 1)
- RAD50 (RAD50 double strand break repair protein)
- PMP22 (peripheral myelin protein 22)
- ST3GAL6 (ST3 beta-galactoside alpha-2,3-sialyltransferase 6)
- CAND1 (cullin associated and neddylation dissociated 1)
- ZXDB (zinc finger X-linked duplicated B)
- AGFG2 (ArfGAP with FG repeats 2)
- CCND2 (cyclin D2)
- NAXD (NAD(P)HX dehydratase)
- AGRN (agrin)
- GMNN (geminin DNA replication inhibitor)
- ALDH7A1 (aldehyde dehydrogenase 7 family member A1)
- ALDH1A2 (aldehyde dehydrogenase 1 family member A2)
- ATP6V0A1 (ATPase H+ transporting V0 subunit a1)
- ANGPT2 (angiopoietin 2)
- ETV2 (ETS variant transcription factor 2)
- NTRK2 (neurotrophic receptor tyrosine kinase 2)
- HCCS (holocytochrome c synthase)
- CDK6 (cyclin dependent kinase 6)

Down-regulated or lower (105):
BAIAP2, SIRT3, CD84, DDX18, MICALL1, ZSCAN12, CASP3, CREBZF, DIP2A, AQP1, TIMM9, RBM15B, PLP1, GRAMD4, CHMP1B, ZNHIT1, AGFG1, ZPBP, CORIN, EID1, CTTN, CASP1, UBE3C, CTBS, ALX3,
REX1BD, EMP1, RNASEH2A, SGF29, SMNDC1, FBXO9, AOX1, GNAT1, BRWD1, GPAA1, OLFML2B, ZRSR2, EBLN2, ZNF93, GART, XBP1, CTNNAL1, LPGAT1, GABRE, COL18A1, HFE, CHD7, MACF1, AVEN, APEH,
LAMA3, BSPRY, PLSCR2, ZSCAN16, CDHR1, C2, ACOT7, HAUS5, DTNB, BAD, CENPC, APRT, ZP2, FKBP4, GFPT1, SLC27A3, PTK2, COBLL1, NCK2, CCPG1, GAR1, ZYX, ASGR2, EML3, RXYLT1,
ATP8B4, TEDC2, PHC1, USP22, PRKACA, INAVA, ZNF84, POLR1HASP, EED, SMARCC1, HGFAC, URI1, TNIP1, NPTN, AKR1B1, CALML5, ABCA4, ARL6IP4, GNA12, ZZEF1, HTR5A, ATP2C1, SPDL1, TRPM3, UBE3B,
ZNF839, CHMP6, CPNE6, ATP11B, ETF1

Gene list: CPC006 PL21 6H-vx-680-10.0
